Organism: Homo sapiens
Source: Enrichr library LINCS L1000 Chem Pert
Set type: genes differentially expressed after treatment with a drug or compound
Resource: https://clue.io/

Up-regulated or higher (84):
ESR1 ADH5 DNAJC6 CLN3 CASKIN2 IFT122 ZXDC ZWILCH RNF34 CALM1 LOC440434 CASP6 ZNHIT2 DNMT3L IFNA2 LAMB4 EI24 RAD50 CEP76 APRT CR2 ITGB5 TAF1A ZXDB CASP10
ZNHIT6 SPP1 RASGRF1 ENSA SDHAF3 ABCD3 CRB1 CAST PROS1 EPN2 SPICE1 BATF CCND2 APMAP CDC14B SLC26A1 INVS SIGLEC8 ATP6V0E1 CEP68 CD81 C6orf15 BTN3A2 TCF20 ANKRD12
STK39 ABCA1 PLS1 CHD4 CD164 MVB12B CCDC144A ZNF787 EP300 USP14 FERMT2 CARMIL1 TMT1A ZNF783 CDC14A RREB1 DSG2 IER3 MIA2 GHR INTS3 IGKC CDKN2D SYNE2 OPRM1
BHLHE40 PSRC1 ZNF79 ZWINT L1CAM ZNHIT3 SOX11 AKR1C2 C2CD2L

Down-regulated or lower (44):
- RAB3GAP1 (RAB3 GTPase activating protein catalytic subunit 1)
- GML (glycosylphosphatidylinositol anchored molecule like)
- CCDC81 (coiled-coil domain containing 81)
- ATP5MJ (ATP synthase membrane subunit j)
- TNIP1 (TNFAIP3 interacting protein 1)
- NPR2 (natriuretic peptide receptor 2)
- DDX28 (DEAD-box helicase 28)
- ASIC2 (acid sensing ion channel subunit 2)
- STMN1 (stathmin 1)
- TXNL4B (thioredoxin like 4B)
- PPIL2 (peptidylprolyl isomerase like 2)
- UBE3C (ubiquitin protein ligase E3C)
- FKBP4 (FKBP prolyl isomerase 4)
- TFDP1 (transcription factor Dp-1)
- WNT6 (Wnt family member 6)
- HMGCR (3-hydroxy-3-methylglutaryl-CoA reductase)
- MYL9 (myosin light chain 9)
- DOCK6 (dedicator of cytokinesis 6)
- BSPRY (B-box and SPRY domain containing)
- LAGE3 (L antigen family member 3)
- CACNA1I (calcium voltage-gated channel subunit alpha1 I)
- SHB (SH2 domain containing adaptor protein B)
- APOA1 (apolipoprotein A1)
- NUP160 (nucleoporin 160)
- HAMP (hepcidin antimicrobial peptide)
- KIF5C (kinesin family member 5C)
- BCLAF1 (BCL2 associated transcription factor 1)
- LDAH (lipid droplet associated hydrolase)
- DNAJC4 (DnaJ heat shock protein family (Hsp40) member C4)
- DPP6 (dipeptidyl peptidase like 6)
- GABRQ (gamma-aminobutyric acid type A receptor subunit theta)
- GUCY1A2 (guanylate cyclase 1 soluble subunit alpha 2)
- DHRS2 (dehydrogenase/reductase 2)
- GNAS (GNAS complex locus)
- ATP6V1D (ATPase H+ transporting V1 subunit D)
- FDFT1 (farnesyl-diphosphate farnesyltransferase 1)
- MTCL1 (microtubule crosslinking factor 1)
- ADSS2 (adenylosuccinate synthase 2)
- KNOP1 (lysine rich nucleolar protein 1)
- PRB1 (proline rich protein BstNI subfamily 1)
- BZW1 (basic leucine zipper and W2 domains 1)
- DNPH1 (2'-deoxynucleoside 5'-phosphate N-hydrolase 1)
- ZNF586 (zinc finger protein 586)
- AOAH (acyloxyacyl hydrolase)

Gene set: CPC014 MCF7 24H-BRD-U44618005-10.0
